Ibuprofen-54 mg/kg in Corn Oil-Rat-Kidney-0.25d
Rattus norvegicus, Enrichr library DrugMatrix

Set type: genes differentially expressed in rat or human cells and tissues after a compound
Resource: https://ntp.niehs.nih.gov/drugmatrix/

Up-regulated or higher (335):
Acaa2, Acta2, Acy1, Adi1, Adprs, Agxt2, Ak3, Akt2, Alb, Aldh16a1, Ankrd13c, Anxa1, Apoa1, Apoe, Arf5, Arhgap27, Aspa, Aspg, Atp5f1d, Atp5mc1, Atp5pb, Atp6ap2, Atp6v1h, Babam2, Bckdhb,
Bri3, Bsg, Btbd1, Btf3, Bzw1, C1h11orf98, C5h1orf210, Ca2, Cacybp, Calm3, Camk2n1, Canx, Cbr4, Ccl6, Ccs, Cd63, Cd74, Cdc42, Cdk1, Cdo1, Cebpd, Cela1, Ces1c, Churc1, Cib1,
Clcnka, Cldn3, Clp1, Clpx, Cltrn, Cmpk1, Col4a1, Comt, Cops9, Coq7, Cox5a, Cox7a2l, Cp, Creg1, Crym, Csad, Csrp1, Cstb, Cth, Ctla2a, Ctsh, Ctss, Cxxc5, Cyb5b, Cyp4a8,
Dcn, Defb1, Degs1, Dhrs11, Dhtkd1, Dmgdh, Dnaja2, Dnlz, Dnpep, Dohh, Dpp4, Dpp7, Dpys, Dram2, Echs1, Eif2b4, Emc2, Epcam, Eps8l2, Erp29, Ethe1, Exosc4, Fads1, Fam98a, Farsb,
Fbl, Fbln5, Fbxo9, Fn3k, Fth1, Fuom, G0s2, G3bp2, G6pc1, Gadd45a, Gadd45gip1, Galnt11, Gamt, Gc, Gclm, Gdi2, Gipc1, Gng13, Golga7, Gpx3, Grpel1, Gsta2, Gsta3, H1f0, Hacl1,
Hadh, Hcfc1r1, Herpud1, Hibadh, Higd2a, Hoga1, Hspe1, Iah1, Idh3g, Igfbp3, Immt, Inmt, Ipo7, Isoc2b, Kdelr1, Kgd4, Kiaa1191, Kifc1, Pnp, Krt7, Lamtor2, Ldha, Ldhal1, Lhpp, Lmcd1,
LOC685548, Macrod1, Maf, Mal2, Mapk8ip1, Marchf6, Mccc1, Mdh2, Micos10, Mif, Mme, Mpc1, Mpnd, Mpst, Mrfap1, Mrpl15, Mrpl16, Mrpl17, Mrpl53, Mrpl9, Mrps12, Mrps16, Mrps23, Mrps25, Mrps7,
Mrps9, Myh9, Nat8f3, Ndrg1, Ndufa10l1, Ndufa5, Ndufb10, Ndufb11, Ndufb5, Ndufb8, Ndufs7, Necap1, Nedd8, Nit2, Nlrp6, Nme2, Npc2, Npm1, Nrep, Nudt4, Osgin1, Ovca2, P4hb, Pbld1, Pcbp4,
Pccb, Pdk2, Pfdn1, Pfdn5, Pgk1, Plac8, Plbd2, Plekhb2, Pnrc1, Pnrc2, Pold4, Pole4, Polr2g, Ppfia4, Ppif, Ppm1b, Ppp1cc, Ppp1r1b, Ppp2r1b, Prdx1, Prdx2, Psma1, Psma4, Psma6, Psmc5,
Psmd6, Psme2, Psph, Ptger3, Pyroxd2, Rab11a, Rab3ip, Rab5if, Rack1, Rap1gap, Rarres2, RGD1561181, RGD1563521, RGD1564906, Rnasek, Rnf128, Rnf181, Rnf7, Rpl12, Rpl23, Rpl6, Rps10, Rps11, Rps17, Rps19,
Rps20, Rpsa, RT1-Da, Rtl8a, Sar1b, Sccpdh, Scnm1, Scoc, Scp2, Sdf2l1, Selenof, Selenop, Sft2d1, Shisa5, Slc22a12, Slc25a20, Slc25a3, Slc27a2, Slc31a2, Slc3a1, Slc7a12, Smim14, Smpd1, Snrpel1, Sod1,
Sod2, Spp1, St3gal6, Stard10, Stradb, Stt3b, Sub1, Suclg1, Sult1e1, Tagln, Tarbp2, Tardbp, Tbca, Tff3, Tfrc, Thada, Thap4, Thnsl2, Timm13, Timm23, Timm8a1, Tmbim6, Tmed7, Tmem128, Tmem14c,
Tmem205, Tmem256, Tmem50b, Tmem9b, Tmlhe, Tns1, Tpm4, Tprg1l, Trappc2, Trappc6a, Trir, Tsc22d1, Tspan12, Tspan3, Tspan8, Tuba1b, Txndc12, Txnip, Uba2, Ube2e2, Ube2v2, Ubxn6, Upb1, Uqcrc2, Uty,
Vps29, Wbp2, Wdr12, Xylb, Yipf1, Zfand6, Zfc3h1, Zfp541, Zfp746, Zfyve21

Down-regulated or lower (265):
Aadat, Abhd14a, Abhd8, Abi1, Acadl, Acss2, Adora3, Adsl, Adss2, Akr1b1, Akr7a3, Aldh6a1, Amfr, Anapc2, Anpep, Ap2m1, Apoo, Arf4, Asic3, Atp1b1, Atp5f1a, Atp5f1c, Atp5po, Atp6v0b, Atp6v1a,
Atp6v1c1, Baat, Bach1, Bag3, Banf1, Bcap31, Bex3, Bnip3l, Brk1, C7h8orf82, Calb1, Calml4, Capn15, Ccl2, Ccn2, Cct2, Cdh1, Chdh, Chpt1, Chst10, Clta, Cltc, Cmbl, Cnn3, Cops2,
Cr1l, Crat, Cryz, Ctsl, Cxcl16, Cyb5a, Cyp2e1, Dao, Dapk1, Ddx6, Dus1l, Dusp2, Dusp7, Eci3, Eif5, Emc10, Enpep, Enpp3, Etfb, Ewsr1, Faap24, Fahd2a, Fam120a, Fbp1, Fbxw5,
Flna, Foxa3, Fxyd2, Fyttd1, Gabarap, Gal, Galm, Gatm, Gclc, Ggh, Ghdc, Gk, Glb1, Glod5, Glul, Gnb1, Grhpr, Gstp1, Gstt3, Gucy1b2, Haao, Hadhb, Hao2, Hdip1, Hif1a,
Hmga2, Hmgb1, Hnrnpk, Hnrnpm, Hrg, Hsd17b10, Hspa4, Hspa8, Hypk, Ibsp, Id2, Igfbp5, Inhbe, Itgb1, Itm2c, Jtb, Katnbl1, Kcna2, Kmo, Krcc1, Kti12, Lactb2, Lamp1, LOC103690178, LOC302085,
LOC690109, Lypla1, Lyplal1, Mag, Med1, Memo1, Mesd, Mgat3, Mgat4b, Mgst1, Mpp1, Mrps5, Ndufs6, Ndufv2, Nid2, Nlgn2, Nomo1, Nptn, Nptxr, Os9, Pabir1, Pah, Palm2akap2, Papss1, Park7,
Pcbp1, Pcca, Pck1, Pdia3, Pecr, Perp, Pgap6, Pgcka1, Plau, Pld2, Plpbp, Podxl, Popdc2, Ppp2cb, Prelid1, Prph, Psat1, Psma5, Psmb4, Psmc2, Psmd2, Ptcd3, Pts, Puf60, Qki,
Rab11fip5, Rab17, Rab6a, Ran, Rbbp7, Rbm8a, Rfk, Rida, Rpl29, Rpl32, Rpl35a, Rps15, Rps5, Rps7-ps20, Rps8, Rtcb, Sarnp, Sc5d, Selenoh, Septin2, Septin4, Serp1, Serpini2, Sert1, Shmt2,
Slc22a2, Slc25a30, Slc25a4, Slc38a2, Slc3a2, Slc4a4, Slc6a8, Slpi, Smad5, Smagp, Smtnl2, Snw1, Sostdc1, Spp2, Sptbn1, Srsf5, St3gal5, Stmn1, Stmp1, Sult1c2a, Dst, Sumo3, Swi5, Syvn1, Tacr1,
Taf13, Tbc1d10a, Tgm2, Tgoln2, Thap12, Timm17a, Tln2, Tm9sf2, Tmem150a, Tmem176a, Tollip, Tomm20, Tpcn1, Trnt1, Trpm7, Tst, Tubb4b, Txn1, Ubl3, Ugdh, UGT1A6, Umod, Uqcrh, Uso1, Vamp2,
Vamp4, Vdac2, Vdac3, Vps51, Wdr1, Wdr83os, Wsb2, Ybx1, Ybx3, Ywhae, Ywhag, Zc3h15-ps3, Zeb1, Zfp36l1, Zfp638
